Gene set: AE-04-SN76_0.01uM
Species: Homo sapiens
Database: Harmonizome dataset NIBR DRUG-seq U2OS MoA Box Gene Expression Profiles
Description: Dose=0.01uM, Palbociclib, CDK4 Inhibitors;CDK6 Inhibitors targeting CDK4, CDK6 (Novartis, 5330286)
Link: https://pubchem.ncbi.nlm.nih.gov/compound/5330286
Set type: drug perturbation
Association: gene-drug perturbation associations by differential expression of gene following drug perturbation
Measurement: gene expression by RNA-seq

Increased expression (5):
TIMM8B MRPS21 IRGM LMNA SNU13

Decreased expression (2):
- GPKOW (G-patch domain and KOW motifs)
- SLC39A14 (solute carrier family 39 member 14)
